Gene set: LIMK2 knockdown 96h PC3
Species: Homo sapiens
Database: Enrichr library L1000 Kinase and GPCR Perturbations
Set type: genes differentially expressed after knockdown, knockout, mutation or overexpression of the named gene
Resource: https://clue.io/

Up-regulated or higher (300):
ABCB9, ABCG4, ABHD6, ABTB2, ACKR5, ADRA1A, AFF2, AMELY, ANKRD17, APBA1, APC, AQR, ARIH2, ARMCX4, ASIC3, ASIC4, ATF7, BAZ1B, BCL7B, BLZF1, BRD2, BRPF1, BTBD7, BTNL3, C14ORF56,
C2CD5, C5, CA7, CABP2, CACNG2, CADM4, CAMKMT, CAPN11, CAPN5, CARS1, CDK5R1, CEP162, CHD2, CHRND, CNGA1, CNOT4, CNTLN, COLEC10, CPLX2, CPN2, CPNE6, CROCC, CRYGA, CUL3, DCAF13,
DCAF4, DKFZP434A062, DKFZP434C153, DNAJC28, DNMT3A, DRD2, DYRK1A, EDA2R, EDRF1, EEF2KMT, ELOA, EMILIN2, ENOSF1, ENTREP2, EPHA1, EPM2A, ERC2-IT1, ERP44, ESPN, ETV3, EXOG, EXTL1, F2RL3, FAM13C, FBXO11,
FETUB, FLJ13224, FLJ20712, FRAS1, FRMPD1, GAB1, GCK, GH1, GH2, GJA9, GLRA1, GNA12, GNAS, GOLGA6A, GPATCH3, GRM1, GRM5, GSTCD, GUCY2D, H1-6, H2AC15, H4C7, HCFC1, HCN4, HCRT,
HESX1, HIF3A, HMG20A, HNF1A, HNRNPA2B1, HOOK2, HR44, HRH2, HS3ST3B1, HTR6, ICOSLG, IFNA10, IFNA2, IFNW1, IL12B, IL17A, IL17B, IL21, INPP5K, INTS15, IP6K1, IQSEC3, ITPK1, ITSN2, JMJD7,
KCNA4, KCNH4, KDM4A, KEAP1, KIF25-AS1, KIR2DL3, KIR2DS2, KIR3DL1, KLK13, KLK15, KPNA5, LAP3, LCMT2, LGALS13, LINC00652, LINC01565, LINC01711, LLPH, LMO1, LOC100506571, LOC257152, LOC284244, LOC400084, LOC441601, LPAL2,
LY6G6E, MAGEC3, MAMLD1, MAN1A2, MBTPS1, MC2R, MCF2, MED25, MIA2, MIER2, MKRN2, MKRN3, MMP16, MOS, MTF1, MTHFD2, MUSK, MYO15A, MYO7B, MYT1, NAA40, NAALADL1, NDUFAF5, NEUROD4, NFKBIB,
NIPAL3, NPFF, NPHP1, NR6A1, OGFOD2, OPRD1, OPRM1, OR2B2, OR7E24, OTUD4, P2RX6, PAK5, PAX8, PCDH11X, PDCD11, PDE12, PI4K2A, PIN4, PLAAT2, PLCH2, PLXNA2, POMP, PPARD, PPM1B, PPP4R4,
PRDM11, PRDM16, PRDM4, PRDM9, PRKACG, PRKCE, PRO2964, PTCH2, PYGO1, RAB40A, RALGPS1, RAX, RC3H2, RDH16, REEP2, RHO, RNF8, RNPS1, RPA4, RPL10A, RPL13A, RPL22, RPL29, RPL3, RPL7,
RPS15, RPS28, RPS3A, RRP9, RUBCN, SAFB2, SART3, SCN11A, SCNN1D, SETD2, SFRP5, SLC25A6, SLC28A1, SLC66A1, SMAD3, SMARCD1, SMG5, SMG6, SNAPC4, SPHK2, SPTLC3, SRC, SRF, STUB1, SUPT7L,
SYT12, TAF1C, TAS2R10, TBC1D13, TBCD, TBR1, TCP10L3, TCTN1, TEX15, TEX41, TIMP1, TM9SF3, TMEM39A, TMLHE, TPT1, TRAF3, TRAK1, TRDMT1, TRIM48, TRPM1, TTC22, TWF2, TXNL4A, UBE3A, UBR4,
UBXN2B, UCP3, URB1, USP48, USP6NL, UTP20, VPS11, WDR25, WDR74, WNT8B, ZC3H7B, ZFP37, ZFR2, ZKSCAN5, ZNF133, ZNF142, ZNF16, ZNF236, ZNF282, ZNF335, ZNF667, ZNF778, ZNF783, ZNF787, ZSWIM8

Down-regulated or lower (300):
ACAT2, ACOX1, ACSBG2, ACSM1, ADAM20, ADCY10, ADI1, AKAP3, ANGEL1, ANKMY1, ANKRD36BP2, ANP32CP, ANXA7, AOC2, AP3S2, AP4E1, ARSB, ASPHD1, ATG7, AVPR1A, BAG4, BCL2L10, BMP8B, BPNT1, BRSK2,
BTG4, BUB1, C5AR2, CABP5, CABYR, CACNA1I, CASP6, CASQ1, CCL27, CCN4, CCR4, CD28, CD63, CDC14B, CDC25C, CFAP46, CGRRF1, CHERP, CLN8, CNPY3, CNTN5, COL19A1, CRHR2, CRYBA4, CUTC,
CYLC2, CYSLTR1, DCLK2, DELEC1, DENND6B, DGKE, DHRS7, DMC1, DNAH2, DNAI2, DNAI4, DNAJB1, DNASE1, DOT1L, DPY19L1P1, DUSP21, DVL2, EEF2, EFCAB11, EFCAB6, EFNA4, EHMT1, EIF3E, ELK4, ELOVL5,
ENO1, ENTPD2, EPB41L5, ETV2, EXOC6B, FAM114A2, FAM182B, FAM224A, FBXO24, FBXO4, FBXW10B, FER1L4, FGF8, FH, FLAD1, FOXL1, GALK1, GDF9, GFER, GFM1, GJC2, GNAT2, GNAT3, GNPDA1, GOLT1B,
GPR132, GPR50, GPR68, GRAP, GRAP2, GSG1, GTF3C3, H2AC18, H2BC11, H2BC17, H3-4, HEMK2, HFE, HIF1AN, HOXA2, HOXA3, HOXA4, HUS1, ID2B, IDI2-AS1, IL18BP, IMPG2, INCENP, INSL6, IRAK4,
IZUMO4, JAK3, KCNH6, KCNJ14, KCNJ5, KCNJ9, KCNQ3, KIR2DL4, KMT2D, KRT35, KRT36, KRT83, KXD1, L3MBTL1, LAMB4, LDHAL6B, LGALS14, LHPP, LIMS3, LINC01587, LOC100287483, LOC100507284, LOC220077, LOC51145, LOC644450,
LOC730227, LPCAT3, LRIT1, LRRC23, MAP2K2, MAP3K7CL, MAPK11, MAPK3, MAPK4, MAU2, MC5R, METTL22, MGAT3, MGC4859, MIA2, MIF, MLNR, MMP11, MMP19, MPZL1, MR1, MRPS18C, MTMR10, MTMR7, MTSS2,
MYOM2, NAGLU, NENF, NIPSNAP1, NPBWR2, NPPA, NRDE2, NTN3, NTNG1, OAZ3, OCM2, OLAH, ONECUT1, OR10H2, OR3A2, OR7E87P, OSGIN2, OTUD7B, OTULINL, P2RY4, PAF1, PARP2, PBOV1, PCDHGA1, PDE1B,
PHAF1, PIAS4, PKD2L2, PLA2G2E, PLEKHH3, POM121L9P, PPARG, PPEF1, PPP1R3A, PPP4R2, PRAMEF10, PREX2, PRPS1L1, PSMD4, PTGDR2, PTGFR, PTPN1, QPCTL, RASSF8, RAVER2, RBMY2FP, RCAN3, ROM1, RORB, RPL11,
RPL23AP53, RPLP2, RPS16, S1PR5, SCAND2P, SETDB1, SH2D3A, SH3PXD2A, SHBG, SHCBP1L, SLC11A2, SLC25A5, SLC2A11, SLC39A9, SLC49A3, SLC66A3, SLC6A16, SLC9A7, SMIM2, SMPD1, SOX1, SPAM1, SPATA1, SRPX2, SRY,
SSTR1, STAM2, STK3, STK38, SUPT3H, SVEP1, TAS2R13, TAS2R16, TBX4, TBXA2R, TCF3, TECTA, TEKT2, TEP1, TESPA1, TIGD6, TMCO1, TMEM156, TMEM8B, TMPRSS15, TONSL, TRAFD1, TRD, TSBP1, TSLIG2,
TTC12, TTC21B, TTTY2, TUB, TULP2, TUT1, TXNDC9, ULK4, UNC50, UPK2, USP22, VPS53, XIAP, ZBTB32, ZCCHC4, ZNF154, ZNF205-AS1, ZNF440, ZNF446, ZNF460, ZNF471, ZNF549, ZNF550, ZNF839, ZXDB
